Organism: Homo sapiens
Source: Harmonizome dataset CMAP Signatures of Differentially Expressed Genes for Small Molecules
Set type: small molecule perturbation
Association: gene-small molecule associations by differential expression of gene following small molecule perturbation
Measurement: gene expression by microarray

Increased expression (100):
- ABAT (4-aminobutyrate aminotransferase)
- ABCG1 (ATP binding cassette subfamily G member 1)
- ACOT7 (acyl-CoA thioesterase 7)
- AGTR1 (angiotensin II receptor type 1)
- AHR (aryl hydrocarbon receptor)
- AMDHD2 (amidohydrolase domain containing 2)
- ANGPTL4 (angiopoietin like 4)
- AQP3 (aquaporin 3 (Gill blood group))
- ARG2 (arginase 2)
- ASAP3 (ArfGAP with SH3 domain, ankyrin repeat and PH domain 3)
- ASMTL (acetylserotonin O-methyltransferase like)
- AVPI1 (arginine vasopressin induced 1)
- BAIAP2 (BAR/IMD domain containing adaptor protein 2)
- BAMBI (BMP and activin membrane bound inhibitor)
- BCL6 (BCL6 transcription repressor)
- BMAL1 (basic helix-loop-helix ARNT like 1)
- C1QL1 (complement C1q like 1)
- CA5B (carbonic anhydrase 5B)
- CCN2 (cellular communication network factor 2)
- CD70 (CD70 molecule)
- CDC42EP3 (CDC42 effector protein 3)
- CDKN1A (cyclin dependent kinase inhibitor 1A)
- CORO1A (coronin 1A)
- CPM (carboxypeptidase M)
- CRISPLD2 (cysteine rich secretory protein LCCL domain containing 2)
- CTH (cystathionine gamma-lyase)
- CXCR4 (C-X-C motif chemokine receptor 4)
- CYP46A1 (cytochrome P450 family 46 subfamily A member 1)
- DENND3 (DENN domain containing 3)
- DNAJB1 (DnaJ heat shock protein family (Hsp40) member B1)
- DUSP1 (dual specificity phosphatase 1)
- DUSP10 (dual specificity phosphatase 10)
- EFNA3 (ephrin A3)
- ELF3 (E74 like ETS transcription factor 3)
- ELOVL4 (ELOVL fatty acid elongase 4)
- EPPK1 (epiplakin 1)
- FABP4 (fatty acid binding protein 4)
- FARP2 (FERM, ARH/RhoGEF and pleckstrin domain protein 2)
- FBXW7 (F-box and WD repeat domain containing 7)
- GCDH (glutaryl-CoA dehydrogenase)
- GFPT2 (glutamine--fructose-6-phosphate transaminase 2)
- GLS (glutaminase)
- GMPR (guanosine monophosphate reductase)
- ID4 (inhibitor of DNA binding 4)
- IL11 (interleukin 11)
- INSIG1 (insulin induced gene 1)
- IRF6 (interferon regulatory factor 6)
- JUNB (JunB proto-oncogene, AP-1 transcription factor subunit)
- KCNJ2 (potassium inwardly rectifying channel subfamily J member 2)
- KIF5C (kinesin family member 5C)
- LIPE (lipase E, hormone sensitive type)
- LMCD1 (LIM and cysteine rich domains 1)
- LTB4R (leukotriene B4 receptor)
- MAPRE2 (microtubule associated protein RP/EB family member 2)
- MAPT (microtubule associated protein tau)
- MERTK (MER proto-oncogene, tyrosine kinase)
- MMP1 (matrix metallopeptidase 1)
- MOCS3 (molybdenum cofactor synthesis 3)
- MRNIP (MRN complex interacting protein)
- NEAT1 (nuclear paraspeckle assembly transcript 1)
- NEU1 (neuraminidase 1)
- NPC1 (NPC intracellular cholesterol transporter 1)
- OASL (2'-5'-oligoadenylate synthetase like)
- PCDH17 (protocadherin 17)
- PDE4DIP (phosphodiesterase 4D interacting protein)
- PELI1 (pellino E3 ubiquitin protein ligase 1)
- PKP2 (plakophilin 2)
- PLPPR4 (phospholipid phosphatase related 4)
- PLXNA3 (plexin A3)
- RAB11FIP1 (RAB11 family interacting protein 1)
- RETREG1 (reticulophagy regulator 1)
- RGCC (regulator of cell cycle)
- RGL1 (ral guanine nucleotide dissociation stimulator like 1)
- RGS17 (regulator of G protein signaling 17)
- RGS4 (regulator of G protein signaling 4)
- RND1 (Rho family GTPase 1)
- RNF24 (ring finger protein 24)
- SAT1 (spermidine/spermine N1-acetyltransferase 1)
- SELPLG (selectin P ligand)
- SERPINE1 (serpin family E member 1)
- SERPINI1 (serpin family I member 1)
- SH3GL2 (SH3 domain containing GRB2 like 2, endophilin A1)
- SH3GL3 (SH3 domain containing GRB2 like 3, endophilin A3)
- SLC30A1 (solute carrier family 30 member 1)
- SNAP23 (synaptosome associated protein 23)
- SORBS1 (sorbin and SH3 domain containing 1)
- SPSB3 (splA/ryanodine receptor domain and SOCS box containing 3)
- ST3GAL5 (ST3 beta-galactoside alpha-2,3-sialyltransferase 5)
- ST6GALNAC4 (ST6 N-acetylgalactosaminide alpha-2,6-sialyltransferase 4)
- STARD5 (StAR related lipid transfer domain containing 5)
- STC1 (stanniocalcin 1)
- SYT1 (synaptotagmin 1)
- SYT11 (synaptotagmin 11)
- TAOK3 (TAO kinase 3)
- THEMIS2 (thymocyte selection associated family member 2)
- TJP3 (tight junction protein 3)
- TRAIP (TRAF interacting protein)
- TUBB2B (tubulin beta 2B class IIb)
- TUFT1 (tuftelin 1)
- URB1 (URB1 ribosome biogenesis factor)

Decreased expression (100):
HDAC7, HOXA4, NHEJ1, DEPDC1, PLPP3, ZNF165, HAS2, PSMD7, TRIB3, KAT6B, LMNB1, VEGFC, CYREN, GPRIN2, RIN2, RPRD2, ARSJ, UBTF, GPR87, SH3TC2, CBR3, KCTD17, LY6G5C, ZNF76, PAN2,
CASD1, NRIP1, CTCF, FOXA1, FOSL1, IRS1, ZC3H4, CYP20A1, FAAP24, SMARCAL1, NSD1, HOXA2, SMPDL3A, MACROH2A2, ZNF215, FST, RBM4B, CLCF1, CDC7, LUC7L2, NMI, ZBTB1, TMC5, ZSCAN31, TRMT2A,
PALMD, SERPINH1, MTRF1, CTDSP1, LIF, SUV39H1, ACTMAP, KEAP1, KIF14, MTCL2, SMAGP, KCNN4, KDM8, SRSF4, H4C5, BCAR3, NDP, ZNF227, ZNF446, FRS3, PTPN9, MRPL44, ZBED1, TGFB1I1, FOXC1,
ASPSCR1, KIRREL1, C9orf40, P2RY6, CYP2J2, CCNJ, SIM2, TMEM121, SETD1B, CHRNA6, GABPB1, CUL1, INHBB, MEPCE, VN1R1, ADGRG6, HMGA2, SLC12A8, FJX1, LPAR1, BTBD8, ZNF33B, SFMBT1, ADNP, SLC37A1

Set: trichostatin A-5908
